Organism: Homo sapiens
Source: Harmonizome dataset LINCS L1000 CMAP Signatures of Differentially Expressed Genes for Small Molecules
Set type: small molecule perturbation
Association: gene-small molecule associations by differential expression of gene following small molecule perturbation
Measurement: gene expression by L1000 assay

Increased expression (213):
NNMT, NAV2, BBS1, SERPINF1, FLOT1, FBLN2, SOX4, SAT1, ADIPOQ, PECAM1, MGP, GPNMB, PLPP3, FTH1, RCBTB2, ITGBL1, THEMIS2, LBH, PLPPR4, SRPX, ANGPTL2, DKK3, GRN, FRY, C1S,
CRYAB, HDAC6, C1R, MN1, GRAMD1C, RBP1, PTN, ST6GALNAC2, CALCOCO1, SLC7A7, RGCC, GPX4, H1-2, CBLB, FABP4, TFAP2A, PLBD1, GAA, FCER1G, LRP1, SESN1, AKAP9, BCL6, NEAT1, HBB,
NOTCH3, IL1R1, EXPH5, MAPT, SLC16A6, IGFBP5, C14orf132, CA12, H2BC5, CD2, DDX17, DNAJB2, HBP1, MAFB, IRF9, SYNE3, LXN, PAN2, BLNK, CCNG2, HECA, GSDMB, CES1, GSN, CAMLG,
PROM1, G0S2, CCL5, GPX3, APOD, CEP70, COLEC12, YPEL5, P4HTM, VNN1, KYNU, FAM13A, CFD, NUPR1, CLU, VCAN, BNIP3L, TMSB15A, CLEC2B, HMOX1, TNS1, TLE2, TRIM22, ALDH6A1, PTGS1,
SULT1A1, NBPF10, CHI3L1, COL18A1, KDM3A, H2AC6, SYNE2, MEF2A, VTCN1, KLF9, VSIG4, MST1, DST, ELMO1, COL5A2, CITED2, CD163, ST18, EFEMP2, FOLR1, TFPI, MXRA5, PLIN1, ATP9A, GATA3,
EFHC1, SULF1, TSC22D3, FHL1, RETREG1, CALCOCO2, DCN, BLVRB, CTDSP2, RGS2, AKAP13, GABARAPL1, CYBB, GRB10, HILPDA, VAT1, GHR, FOXO4, NDRG1, TPP1, TRAC, VCAM1, PLAAT3, KLHL24, NMRK1,
DEPP1, CXCR4, PAX8, CDK5RAP3, DIAPH2, 1060P11.3, ADH1B, TMT1A, ABCA8, HLA-DPA1, BPGM, RNASE4, ADA2, CD36, F13A1, FCGBP, OPTN, INSR, SOD2, FEZ1, PLCB1, FCGR2B, MAN1A1, MAOA, RASGRP1,
PNRC1, ZNF91, CDK19, IL10RA, FAM117A, TFPI2, TXNIP, FYN, GFPT2, SLC35E2B, NINL, GLUL, YPEL1, IDS, FZD7, NOX4, SELENOP, MS4A6A, AQP1, PIK3IP1, MTMR11, MARCHF6, INSIG2, FMO3, GPRC5B,
MXI1, ASPN, SLC2A10, ACKR3, ERBB4, HLA-E, STC1, WIPI1, BTG1, ALOX5, CD14, MARCHF8, SYT17

Decreased expression (179):
HSPE1, PPIF, PHB1, GPRC5A, IFRD2, ACTB, BOP1, MRPL12, SLC16A3, PPIH, FGFBP1, PAICS, PSMG1, PCNA, HMGA2, EIF4G1, SDC1, ALDH1A2, HSPA1A, PGAM1, G3BP1, DNAJA1, SLC25A32, C1QBP, KRT18,
PUS7, NEFH, CCT7, CCT3, ODC1, CTPS1, CSE1L, PLAC8, EIF4E, FH, GLIPR1, AMD1, KRT81, NME1, ABCE1, CDC20, NRG1, ACTN1, PHLDA1, RANBP1, COTL1, PSMA3, SORD, ATP5MF, NPM1,
SRSF2, MYCBP, SFN, TFF3, LBR, CKS2, HSP90AA1, CYCS, CDC6, ALDH1A1, SERPINE2, HSPH1, SNRPF, PHLDA2, HSPD1, ARPP19, TFRC, FOSL1, POLE2, SERPINB5, UAP1, SRGN, ENO1, RXYLT1, EPHA2,
TGFBI, MICALL1, JPT1, HBEGF, QDPR, SRM, SPRR2B, TNC, TSPAN8, CACYBP, SCARB1, FERMT1, KRT14, S100P, KRT6A, PA2G4, TIMM23, SLC20A1, FABP5, SRSF7, GTPBP4, STEAP1, ME2, PRPF19, DDX21,
KRT17, PNP, HSPA8, MALL, ANXA3, EIF1AX, PSME3, POLR3K, FSCN1, EIF2S1, CXCL8, CCT5, PRSS3, CCND1, GINS2, YRDC, MRPL42, TIMM13, ELOVL6, PRMT1, MRTO4, CXCL1, RRS1, CDCA4, SRSF3,
PI3, EMG1, PDSS1, STOML2, NUP98, KRT5, SPP1, TUBB6, MCL1, NETO2, MYBPC1, SLPI, GART, DKC1, NOP16, RRM2, SLIRP, GLS, WDR77, KRT6B, NET1, MCM4, SKIC8, SEH1L, ADORA2B,
GALE, CD320, NOP56, CCT2, LAPTM4B, DPH2, SNRPG, NOLC1, MCM3, CDC25A, MAPKAPK3, S100A7, HPRT1, WDR12, TUBA4A, YWHAB, PSMA7, ALDH1A3, NPM3, SPRR1A, MYBL2, OAT, TPD52L1, CDK4, S100A2,
BLMH, BAG2, SNRPB, PRPS1

Set: BRD-K02708799_GSK-1059615_MCF10A_24_h_10_um
